Organism: Homo sapiens
Source: Harmonizome dataset LINCS L1000 CMAP Signatures of Differentially Expressed Genes for Small Molecules
Set type: small molecule perturbation
Association: gene-small molecule associations by differential expression of gene following small molecule perturbation
Measurement: gene expression by L1000 assay

Increased expression (65):
- H4C3 (H4 clustered histone 3)
- CNPY3 (canopy FGF signaling regulator 3)
- CTNND1 (catenin delta 1)
- FOS (Fos proto-oncogene, AP-1 transcription factor subunit)
- LOC100505650
- CAPG (capping actin protein, gelsolin like)
- CASP10 (caspase 10)
- LGALS2 (galectin 2)
- SCGB2A1 (secretoglobin family 2A member 1)
- CHI3L1 (chitinase 3 like 1)
- FN1 (fibronectin 1)
- MEIS2 (Meis homeobox 2)
- CA2 (carbonic anhydrase 2)
- CLEC10A (C-type lectin domain containing 10A)
- CSTA (cystatin A)
- TUBA1A (tubulin alpha 1a)
- CTSS (cathepsin S)
- DBI (diazepam binding inhibitor, acyl-CoA binding protein)
- CXCL10 (C-X-C motif chemokine ligand 10)
- CX3CR1 (C-X3-C motif chemokine receptor 1)
- PEA15 (proliferation and apoptosis adaptor protein 15)
- TMEM158 (transmembrane protein 158)
- KMO (kynurenine 3-monooxygenase)
- SCGB2A2 (secretoglobin family 2A member 2)
- AZGP1 (alpha-2-glycoprotein 1, zinc-binding)
- PIP (prolactin induced protein)
- FBP1 (fructose-bisphosphatase 1)
- 1060P11.3
- CCT2 (chaperonin containing TCP1 subunit 2)
- H1-2 (H1.2 linker histone, cluster member)
- RGS16 (regulator of G protein signaling 16)
- ANXA1 (annexin A1)
- H2BC8 (H2B clustered histone 8)
- EFHD1 (EF-hand domain family member D1)
- MARS1 (methionyl-tRNA synthetase 1)
- CD1E (CD1e molecule)
- CALML5 (calmodulin like 5)
- ID4 (inhibitor of DNA binding 4)
- H2BC12L (H2B clustered histone 12 like)
- FXYD2 (FXYD domain containing ion transport regulator 2)
- FHL2 (four and a half LIM domains 2)
- CCR2 (C-C motif chemokine receptor 2)
- PPOX (protoporphyrinogen oxidase)
- IGSF3 (immunoglobulin superfamily member 3)
- VTCN1 (V-set domain containing T cell activation inhibitor 1)
- CEP15 (centrosomal protein 15)
- ID2 (inhibitor of DNA binding 2)
- MMP7 (matrix metallopeptidase 7)
- IDO1 (indoleamine 2,3-dioxygenase 1)
- INHBB (inhibin subunit beta B)
- KYNU (kynureninase)
- CD200 (CD200 molecule)
- EGR1 (early growth response 1)
- UTP18 (UTP18 small subunit processome component)
- H3-3B (H3.3 histone B)
- OBSL1 (obscurin like cytoskeletal adaptor 1)
- H2AX (H2A.X variant histone)
- CYP27B1 (cytochrome P450 family 27 subfamily B member 1)
- SLC47A1 (solute carrier family 47 member 1)
- APOD (apolipoprotein D)
- SCGB1D2 (secretoglobin family 1D member 2)
- TFPI2 (tissue factor pathway inhibitor 2)
- DUSP1 (dual specificity phosphatase 1)
- CD36 (CD36 molecule (CD36 blood group))
- RGCC (regulator of cell cycle)

Decreased expression (69):
- TCIM (transcriptional and immune response regulator)
- MAP1B (microtubule associated protein 1B)
- CRISPLD2 (cysteine rich secretory protein LCCL domain containing 2)
- ZBTB16 (zinc finger and BTB domain containing 16)
- TMEM100 (transmembrane protein 100)
- NPY (neuropeptide Y)
- IFI27 (interferon alpha inducible protein 27)
- SLC25A37 (solute carrier family 25 member 37)
- DST (dystonin)
- GAS7 (growth arrest specific 7)
- MERTK (MER proto-oncogene, tyrosine kinase)
- ZMIZ1 (zinc finger MIZ-type containing 1)
- KIF1B (kinesin family member 1B)
- SLC26A2 (solute carrier family 26 member 2)
- LUM (lumican)
- RIPOR2 (RHO family interacting cell polarization regulator 2)
- GPM6B (glycoprotein M6B)
- COX7A1 (cytochrome c oxidase subunit 7A1)
- CXCL12 (C-X-C motif chemokine ligand 12)
- JAG1 (jagged canonical Notch ligand 1)
- NEDD9 (neural precursor cell expressed, developmentally down-regulated 9)
- KLC1 (kinesin light chain 1)
- CDH11 (cadherin 11)
- PIK3R1 (phosphoinositide-3-kinase regulatory subunit 1)
- ABL1 (ABL proto-oncogene 1, non-receptor tyrosine kinase)
- DUSP4 (dual specificity phosphatase 4)
- ETS2 (ETS proto-oncogene 2, transcription factor)
- EFNB2 (ephrin B2)
- DNAJB1 (DnaJ heat shock protein family (Hsp40) member B1)
- SLC19A2 (solute carrier family 19 member 2)
- MBP (myelin basic protein)
- SYNM (synemin)
- ATP1B1 (ATPase Na+/K+ transporting subunit beta 1)
- EPHA3 (EPH receptor A3)
- BASP1 (brain abundant membrane attached signal protein 1)
- ADRB2 (adrenoceptor beta 2)
- MED13L (mediator complex subunit 13L)
- FGF13 (fibroblast growth factor 13)
- ARPP19 (cAMP regulated phosphoprotein 19)
- MLLT11 (MLLT11 transcription factor 7 cofactor)
- CXCL14 (C-X-C motif chemokine ligand 14)
- DDIT4 (DNA damage inducible transcript 4)
- SORL1 (sortilin related receptor 1)
- TREM1 (triggering receptor expressed on myeloid cells 1)
- SELENOP (selenoprotein P)
- TIMM9 (translocase of inner mitochondrial membrane 9)
- MARCKS (myristoylated alanine rich protein kinase C substrate)
- TGFBR2 (transforming growth factor beta receptor 2)
- TCN1 (transcobalamin 1)
- MME (membrane metalloendopeptidase)
- COL14A1 (collagen type XIV alpha 1 chain)
- NRIP1 (nuclear receptor interacting protein 1)
- SERINC5 (serine incorporator 5)
- DICER1 (dicer 1, ribonuclease III)
- PTX3 (pentraxin 3)
- DCLK1 (doublecortin like kinase 1)
- FBXO21 (F-box protein 21)
- MBNL1 (muscleblind like splicing regulator 1)
- PER1 (period circadian regulator 1)
- S100P (S100 calcium binding protein P)
- CYP1B1 (cytochrome P450 family 1 subfamily B member 1)
- ZBTB18 (zinc finger and BTB domain containing 18)
- SERPINB5 (serpin family B member 5)
- FAM171A1 (family with sequence similarity 171 member A1)
- IGFBP5 (insulin like growth factor binding protein 5)
- KHDC4 (KH domain containing 4, pre-mRNA splicing factor)
- LRIG1 (leucine rich repeats and immunoglobulin like domains 1)
- NFIB (nuclear factor I B)
- THBS1 (thrombospondin 1)

Gene list: BRD-K83336168_-666_A375_6.0_h_10.0_um
